Organism: Mus musculus
Source: Enrichr library HDSigDB Mouse 2021
Set type: gene signatures collected for Huntington's disease research
Resource: https://www.hdinhd.org/

Genes (16):
Cirbp, Cplx2, Dclk1, Elavl2, Eomes, Erich3, Itfg1, Mbtps2, Mrap2, Nap1l5, Slc16a6, Slc2a13, Snca, Svop, Tmem163, Tmtc4

Gene set: Genes Down-Regulated In HD Grade 2 Markers In Human Cerebellum (HG-U133B) GSE3790
Study: GSE3790
